CPC001 HA1E 6H-oxindole i-10.0
Homo sapiens, Enrichr library LINCS L1000 Chem Pert

Set type: genes differentially expressed after treatment with a drug or compound
Resource: https://clue.io/

Up-regulated or higher (60):
BCKDHB, IGHM, CCND2, TALDO1, IRF1, CCKBR, DKFZP434A062, CCDC81, C2CD5, ZXDB, CDK10, LIMCH1, CD320, ZWINT, HUNK, TANK, JMJD7, ATP6V0A2, GNL3L, MOG, NFKBIB, MYO1F, LIG3, NR4A3, BAG3,
CPD, H2BC4, IFT122, KRIT1, CEBPZ, EI24, HNRNPL, AOX1, ARID4B, WASHC3, TEAD3, BAIAP3, CDC14A, PIP4K2A, HUS1, PGAM1, P2RY2, CHCHD7, TANC2, IL16, RAD50, TAX1BP1, SHC1, OR10J1, TAFAZZIN,
TM4SF1, KERA, KRT31, TXNRD1, PPP2R5D, TBC1D1, AFF1, ITGA4, ASRGL1, ABHD2

Down-regulated or lower (34):
CENPM, EDNRB, WDR26, CCDC40, DDR1, ZYX, ZPBP, NMT1, HCN2, GCAT, ATF4, CLDN7, AKR1C1, GP2, CPNE3, FFAR2, ABCA5, ART3, ARHGAP15, DYRK1B, ELOVL5, EIF2S2, ZSCAN12, EVA1B, CIB2,
CD24, ADCY2, UBE3B, CYP2A7, BCLAF1, REX1BD, CHD7, LYRM1, CCDC33
